Gene list: 4-hydroxytamoxifen 100 nM GSE26298 mcf7:29
Species: Homo sapiens
Database: Enrichr library MCF7 Perturbations from GEO
Study: GSE26298
Set type: genes differentially expressed in MCF7 cells after a perturbation
Resource: http://www.ncbi.nlm.nih.gov/geo/

Up-regulated or higher (323):
SNHG19, PCLAF, LAPTM4A, FEN1, ATP5MK, CYC1, NDUFB2, LGALS1, DCAF6, SNRPG, NEDD8, TPD52L1, HIF1A, TUBA1B, PDCD10, SIVA1, LMNB1, TSPAN13, VBP1, MIF, LOC100506847, SELENOF, LSM7, UQCRH, MRPS33,
SNHG8, PSMA6, RPS5, POLR2G, COX7B, AGR3, RRM2, HPRT1, RDH11, HLA-DRB1, RPL26, PKIB, RPL14, RPL35, UQCR10, HMGB1, RPL7A, MRPL22, RPS27L, TMEM64, COX6A1, SUB1, LYSET, UBE2S, GFRA1,
PRR11, SOD1, PARK7, COXFA4, CNIH1, GNG10, RPL8, LINC00052, ATP5ME, GPD1L, RPS16, PSMB5, NOP10, RPS8, CFL1, GGH, PFDN4, HMGN3, REEP5, RPL29, RPL27, DDR1, ELOVL7, CXXC5, UBL5,
NME1, COX4I1, NOP58, STRA13, SPCS1, SEC61B, CDK1, ID2, HNRNPC, RPL36AL, PNMA1, RPL17, ATP5MJ, ATP5PB, GMNN, NDUFAB1, RPA3, CUTA, ABAT, RPL35A, COX7A2, TMEM14B, HSPB1, RACGAP1, RPL18AP3,
BOLA2, RPLP1, RAN, CA2, GLA, LAMTOR4, NDUFA3, MZT2A, RPSA, DYNLL1, VKORC1, SEM1, RPL31, TOMM6, RPS17, COX8A, PPIB, RPL10A, RPS3A, CKS1B, RPS20, LOC728825, PSMA1, ATP5MG, HMGB2,
EGR1, SULF2, FBL, OSTC, LAMTOR1, RPL22L1, PTRH2, NDUFC1, NDUFB11, C19orf33, PFKM, BOLA3, ECI1, ITGAE, ATP5F1E, RPS14P3, GTF3C6, AGR2, MRPL3, C6orf141, UQCRQ, DBI, SEC11A, RASGRP1, DYNLT3,
MGST1, SNRPF, FAU, RPS29, UBA2, PHB2, RPS6, SNHG6, ID1, EMP2, GCSHP5, CRNDE, RPL32, NACA, RPL24, SMIM26, TOMM5, SEC31B, OST4, ARMCX6, DPY30, PSMA7, SEC61G, NDUFA13, TUBA1C,
S100A16, ATP5MC3, RPL7L1, RPS26, C14orf119, RPL13A, SSR4, CCNB1, RPL19, ZWINT, RPS25, NHERF1, JPT1, CLIC3, JTB, CDC20, PFDN5, TRMT5, FOS, NME1-NME2, RPL4, RPL21, RPS7, MMADHC, RPS11,
TMEM14C, RPL36A, ARPC3, EBPL, PCNA, PRC1, SF3B5, RPL22, ATP5MC2, CD9, MRPS24, TMEM106C, ISG15, ATP5PD, GTF3A, KRT19, HNRNPAB, H4C3, SLC6A14, NPTN, TSTD1, RPS15, UBA52, H2BC5, SNRPE,
PLP2, RPS24, ANXA9, CEP15, COX7C, COX5B, NAA38, POP7, TMEM258, COPS9, RPS12, PLOD2, CMC2, TFF1, DCPH1, RPS13, NBPF14, COX6B1, S100A10, EIF3E, ATP5MC1, MYC, PTMAP5, SNRPD2, HSPE1,
RPS9, LSM3, DDX39A, RTN4, NDUFB9, RPL3, NPM1, CCDC47, CKS2, RPL36, TPM1, HLA-DRB5, TPRKB, NDUFA1, GPX4, NDUFA12, RPS15A, JAGN1, PTTG1, SRP9, RAD51C, PPA1, IER3, RPL12, RPS27A,
MRPL33, GGCT, TMEM14A, UQCRFS1, TBCA, RPS3, CHCHD1, UBE2C, CENPW, ROMO1, KPNA2, MT2A, MRPS23, EEF1B2, BRIP1, POLR2J, YWHAG, MEA1, ERH, RPLP2, RPLP0P6, ISOC1, SLIRP, MICOS10, RPL6,
NDUFB1, RPL34, PRDX4, HAT1, LDHA, UXT, KRTCAP2, CDKN3, NDUFB10, HINT1, H2AZ1, CDK2AP1, AURKA, NHP2, CIAO2A, ADIPOR2, ATP5PF, HNRNPA2B1, RPL9, TMSB10, RPS21, MAD2L1, C1QBP

Down-regulated or lower (277):
MALAT1, HSPA8, ANXA2, FBP1, PLEKHB2, NONO, LITAF, CD24, MLPH, AHSA1, SOX4, MAL2, B2M, MYL12B, HEXB, ZDHHC7, MT-CO2, METRNL, BPIFB1, STIP1, HLA-E, ACTR3, SAT1, H3P6, KRT8,
EEF2, ARPC1B, PPP3CA, SERINC3, AKR1C1, SERPINA3, ATP6AP1, HSPH1, ATP6V0D1, TOP1, SCCPDH, PERP, LXN, ACTG1, PCBP1, PSMC2, PRDX1, MYL12A, RPL41, RASD1, GARS1, RND3, BASP1, ATP5F1B, IGFBP3,
DDB1, HLA-J, PSMC4, NFKBIZ, UBC, PSMB10, PTGR1, GLB1, MYO6, YWHAE, SHISA5, IER2, S100A8, PSAP, ATP6V1A, TNFRSF21, PABPC1, TMED10, YWHAZ, CTSA, PPM1D, IFI6, GDI2, RPL13AP6, CDKN1A,
CCNG1, ADIPOR1, ZFP36L2, ETFA, TAF7, TKT, CYP1B1, PPT1, PSMD6, KRT80, WSB2, RAB6A, KYNU, TAX1BP3, MIR21, RBM3, SDC4, SRXN1, YME1L1, NUDT19, GTF2IP1, FTH1P5, PDLIM1, AKR1B10, EEF1A2,
RPS6KB1, DDX5, GDF15, ATP9A, TPT1, GHITM, GRN, ADNP, SERPINH1, CLTC, VCP, HSP90AB1, CSDE1, BZW2, SDCBP, SPPL2A, MARCKSL1, RCN2, RBBP7, CDC37, NCOA4, SEMA4C, MGAT4B, HMGN1, HLA-F,
NEU1, NQO1, PGAM1, CYP1A1, PAPSS2, KRT18, PNRC1, NFKBIA, IRF2BPL, PPP1CA, TUBA1A, P4HB, WAC-AS1, TTC3, IDH1, TALDO1, KLHDC2, SMARCD2, CDH1, CFB, MAPK6, BCAS2, EEF1A1, KARS1, GPI,
WWP1, SLC39A6, MT-ATP6, HSP90AA1, HLA-A, CLDN4, ACTB, CEACAM5, LGALS3BP, PPM1G, ECH1, GCLC, RAB10, AKR1C2, TRIM16, PGD, HEATR6, EIF3CL, UCP2, GNAS, MT-ND2, RAC1, HILPDA, ATOSA, TMSB4X,
ERMP1, TXNRD1, HLA-G, ATIC, CSRP1, NUCKS1, HNRNPK, MYL6, MARCKS, RARS1, S100P, TRIM37, AKR1C3, GPRC5A, MYO1B, EPCAM, ALDH1A3, MT-CO1, NORAD, VAMP8, TSG101, RPN2, LOC100507328, CEBPB, ENO1,
RPL37A, IARS1, CHCHD2, CCND1, CSTA, MORF4, TGFBI, PTTG1IP, SRP54, NCOA3, DAZAP2, TBC1D9, TMBIM6, SARAF, NET1, AQP3, SETP4, APPBP2, OAZ1, MDK, ATP1B1, DDOST, TXNIP, G6PD, SCRN1,
ARPC2, KDM5B, MFSD1, CEACAM6, RND1, ATP6V1D, ZNF217, PRR13, MKNK2, CEBPD, BAMBI, FAM110C, YWHAB, ACSL3, EPAS1, IGFBP2, TM9SF2, CD63, FTH1, H3-3B, ZBTB42, FTL, GATA3, HSPA1A, S100A9,
HSPA1B, LCN2, DSP, SLC7A11, SQSTM1, IGFBP5, RAB1A, TP53INP1, HNRNPA1P10, CSTB, C6orf62, MOAP1, NELFCD, PIM3, SEPHS2, HLA-B, PRKAR1A, LAPTM4B, CAP1, HLA-C, GRB2, DHRS3, S1PR3, CTNNB1, PEDS1,
FLRT3, SERINC5
